Organism: Homo sapiens
Source: CM4AI KOLF21J CRISPRi Gene Perturbation Atlas, Harmonizome

Up-regulated genes (248):
ACOXL, ACSM2B, ACTL8, ADAM18, ADAMDEC1, ADCY4, AIPL1, AKT3, ALOX15, ANKRD12, APOB, ARHGEF38, ARSL, ASIC3, ATP13A5, B3GNT4, B4GALNT1, BOLL, BTNL8, C1QL2, C1QTNF9, C6orf58, CASP4, CATSPER4, CD274,
CD34, CD36, CDC20B, CDHR4, CFAP157, CFAP47, CFAP53, CFAP99, CHRFAM7A, CIB4, CNGA4, CNTFR, CNTNAP1, CNTNAP3C, COL19A1, COL6A3, COX6A2, CPHXL2, CRYAB, CRYBB3, CTRB1, CX3CL1, CYP26A1, DCDC2B, DGCR6,
DISP2, DPY30, DRICH1, DTNA, DUSP22, DUSP29, EBF3, EMILIN1, F2RL2, FADS6, FAM161B, FAM216B, FAM81B, FAM9B, FGR, FIGLA, FITM1, FKBP10, FOXS1, GAB4, GARIN6, GFM1, GIP, GJB1, GLB1L2,
GLYATL1B, GOLGA6L7, GOLGA8R, GPR22, GPR34, GRM2, H2AX, HCRT, HCRTR1, HS3ST5, IL19, IL40, IMPACT, INCA1, IP6K3, ISCU, ITGB7, IZUMO1, JUNB, KCNK15, KCNQ4, KLHL10, KLHL41, KLHL42, KLRF1,
KRT222, KRT83, KTI12, LAG3, LAMA4, LARP6, LBHD1, LCN12, LCP1, LDHD, LENEP, LEPROTL1, LRG1, LRTM3, LY6G5C, LYPD6B, MAGEB17, MARCHF9, MAT1A, MED13, MEIS1, MEIS2, MEOX1, MMUT, MT1M,
MUC6, MYBPH, MYH7B, MZB1, NECTIN1, NELL1, NGFR, NLRC3, NLRP1, NOG, NPFF, NPIPA6, NPIPA8, NPM2, NRN1, NRXN1, NTNG2, NUTM1, NYAP2, OR10AG1, OR10G3, OR1I1, OR2AT4, OR51A7, OR52E4,
OR56A3, OR56B1, OR6B1, OSGIN1, OXGR1, PAX3, PCDHGA11, PDE2A, PF4V1, PGLYRP2, PHOSPHO1, PITX2, PKD2L1, PKHD1L1, PLAAT4, PLCL1, PPP1R1C, PPP1R3C, PPT2, PRB3, PRB4, PRDM13, PRELID3A, PRM1, PROB1,
PRSS53, PSMG3, RGS20, RNASE6, RNF39, RP1, RPA1, RTL9, SAMD15, SAMD5, SCGB1A1, SCML4, SHISA7, SIKE1, SLC12A5, SLC16A4, SLC35E3, SLC36A2, SLC37A2, SLC38A6, SLC9C2, SLCO2A1, SMS, SNAP91, SNX31,
SP100, SP140, SPAG8, SPATA25, SPOCK2, SUSD4, SYTL4, TAF1, TAF9B, TBX15, TBX20, TCTN2, TEKTIP1, TF, TIMD4, TMEM217, TMEM81, TMPRSS15, TNFRSF18, TRAK2, TRAM1L1, TRIM22, TSPAN16, TTC29, TUBB1,
UBE2M, UBXN10, UCP3, UGT2A1, UNC93A, VIT, VN1R1, VPS37B, VSIG10L2, VSTM2A, VWA3A, WASF3, WBP2NL, WDR76, WNK4, ZC2HC1B, ZC3H11C, ZFTRAF1, ZNF441, ZNF541, ZNF831, ZNF835, ZNF844

Silenced gene: DCAF4L1
